Gene list: LJP009 HCC515 24H-PF 573228-10
Species: Homo sapiens
Database: Enrichr library LINCS L1000 Chem Pert
Set type: genes differentially expressed after treatment with a drug or compound
Resource: https://clue.io/

Up-regulated or higher (56):
- ACLY (ATP citrate lyase)
- ALDH2 (aldehyde dehydrogenase 2 family member)
- BASP1 (brain abundant membrane attached signal protein 1)
- BEX1 (brain expressed X-linked 1)
- BIRC3 (baculoviral IAP repeat containing 3)
- CCDC92 (coiled-coil domain containing 92)
- CDKN1C (cyclin dependent kinase inhibitor 1C)
- CLDN10 (claudin 10)
- COQ8A (coenzyme Q8A)
- CXCL5 (C-X-C motif chemokine ligand 5)
- DNAJC12 (DnaJ heat shock protein family (Hsp40) member C12)
- DUSP1 (dual specificity phosphatase 1)
- DUSP10 (dual specificity phosphatase 10)
- FADS1 (fatty acid desaturase 1)
- FGA (fibrinogen alpha chain)
- FGG (fibrinogen gamma chain)
- GPX1 (glutathione peroxidase 1)
- H1-2 (H1.2 linker histone, cluster member)
- H2BC5 (H2B clustered histone 5)
- HSD17B11 (hydroxysteroid 17-beta dehydrogenase 11)
- HTATIP2 (HIV-1 Tat interactive protein 2)
- IGKV1-5 (immunoglobulin kappa variable 1-5)
- IRAG2 (inositol 1,4,5-triphosphate receptor associated 2)
- IRS2 (insulin receptor substrate 2)
- ISG20 (interferon stimulated exonuclease gene 20)
- KRT6A (keratin 6A)
- MARCHF6 (membrane associated ring-CH-type finger 6)
- MARCKS (myristoylated alanine rich protein kinase C substrate)
- MS4A1 (membrane spanning 4-domains A1)
- MX2 (MX dynamin like GTPase 2)
- MYBPC1 (myosin binding protein C1)
- NQO1 (NAD(P)H quinone dehydrogenase 1)
- PAX5 (paired box 5)
- PBXIP1 (PBX homeobox interacting protein 1)
- PDZK1 (PDZ domain containing 1)
- PLEKHB1 (pleckstrin homology domain containing B1)
- POLD4 (DNA polymerase delta 4, accessory subunit)
- RAB9A (RAB9A, member RAS oncogene family)
- RELB (RELB proto-oncogene, NF-kB subunit)
- RGS13 (regulator of G protein signaling 13)
- ROBO1 (roundabout guidance receptor 1)
- SEL1L3 (SEL1L family member 3)
- SERPINA1 (serpin family A member 1)
- SERPINA3 (serpin family A member 3)
- SERPINB9 (serpin family B member 9)
- SGCB (sarcoglycan beta)
- SHC1 (SHC adaptor protein 1)
- SIK1 (salt inducible kinase 1)
- SLC39A14 (solute carrier family 39 member 14)
- SNHG32 (small nucleolar RNA host gene 32)
- TFF3 (trefoil factor 3)
- TNFRSF10B (TNF receptor superfamily member 10b)
- TP53I3 (tumor protein p53 inducible protein 3)
- TXNL4B (thioredoxin like 4B)
- XIST (X inactive specific transcript)
- YTHDF1 (YTH N6-methyladenosine RNA binding protein F1)

Down-regulated or lower (82):
- RAI14 (retinoic acid induced 14)
- HPGD (15-hydroxyprostaglandin dehydrogenase)
- CENPU (centromere protein U)
- PNP (purine nucleoside phosphorylase)
- COL15A1 (collagen type XV alpha 1 chain)
- LMO4 (LIM domain only 4)
- SUV39H1 (SUV39H1 histone lysine methyltransferase)
- FABP5 (fatty acid binding protein 5)
- ASF1B (anti-silencing function 1B histone chaperone)
- GGCT (gamma-glutamylcyclotransferase)
- CXCL14 (C-X-C motif chemokine ligand 14)
- PDLIM1 (PDZ and LIM domain 1)
- TOP2A (DNA topoisomerase II alpha)
- CXCL9 (C-X-C motif chemokine ligand 9)
- NR1H2 (nuclear receptor subfamily 1 group H member 2)
- IGLL1 (immunoglobulin lambda like polypeptide 1)
- CCNA2 (cyclin A2)
- DTL (denticleless E3 ubiquitin protein ligase adapter)
- LMNB1 (lamin B1)
- IFRD2 (interferon related developmental regulator 2)
- PLA2G2A (phospholipase A2 group IIA)
- YWHAH (tyrosine 3-monooxygenase/tryptophan 5-monooxygenase activation protein eta)
- IGFBP5 (insulin like growth factor binding protein 5)
- EGFR (epidermal growth factor receptor)
- FANCI (FA complementation group I)
- MCM3 (minichromosome maintenance complex component 3)
- ATAD2 (ATPase family AAA domain containing 2)
- KRT1 (keratin 1)
- COL6A2 (collagen type VI alpha 2 chain)
- VDAC1 (voltage dependent anion channel 1)
- KLK11 (kallikrein related peptidase 11)
- NES (nestin)
- EFEMP1 (EGF-like fibulin extracellular matrix protein 1)
- COL1A2 (collagen type I alpha 2 chain)
- GPNMB (glycoprotein nmb)
- CCND2 (cyclin D2)
- LIMCH1 (LIM and calponin homology domains 1)
- P2RY14 (purinergic receptor P2Y14)
- NREP (neuronal regeneration related protein)
- H2BC8 (H2B clustered histone 8)
- HPRT1 (hypoxanthine phosphoribosyltransferase 1)
- PRC1 (protein regulator of cytokinesis 1)
- MGP (matrix Gla protein)
- HNRNPL (heterogeneous nuclear ribonucleoprotein L)
- TACSTD2 (tumor associated calcium signal transducer 2)
- LGALS3 (galectin 3)
- LYZ (lysozyme)
- CRYBG1 (crystallin beta-gamma domain containing 1)
- NPTX1 (neuronal pentraxin 1)
- ANP32E (acidic nuclear phosphoprotein 32 family member E)
- CDC42 (cell division cycle 42)
- REEP5 (receptor accessory protein 5)
- CTSH (cathepsin H)
- CDC45 (cell division cycle 45)
- PTGDS (prostaglandin D2 synthase)
- USP1 (ubiquitin specific peptidase 1)
- SPARCL1 (SPARC like 1)
- YKT6 (YKT6 vesicular SNARE protein)
- FOSL1 (FOS like 1, AP-1 transcription factor subunit)
- RGS2 (regulator of G protein signaling 2)
- PROM1 (prominin 1)
- EZH2 (enhancer of zeste 2 polycomb repressive complex 2 subunit)
- CLEC11A (C-type lectin domain containing 11A)
- LSM5 (LSM5 homolog, U6 small nuclear RNA and mRNA degradation associated)
- TYRP1 (tyrosinase related protein 1)
- SMC4 (structural maintenance of chromosomes 4)
- PCNA (proliferating cell nuclear antigen)
- TYMS (thymidylate synthetase)
- BIRC5 (baculoviral IAP repeat containing 5)
- ESRP1 (epithelial splicing regulatory protein 1)
- TFRC (transferrin receptor)
- GINS2 (GINS complex subunit 2)
- RFC4 (replication factor C subunit 4)
- COMP (cartilage oligomeric matrix protein)
- ARL4A (ARF like GTPase 4A)
- SLC5A3 (solute carrier family 5 member 3)
- KCTD12 (potassium channel tetramerization domain containing 12)
- PDGFRA (platelet derived growth factor receptor alpha)
- SRSF6 (serine and arginine rich splicing factor 6)
- IGFBP2 (insulin like growth factor binding protein 2)
- TRIP13 (thyroid hormone receptor interactor 13)
- CDC6 (cell division cycle 6)
